Organism: Homo sapiens
Source: Harmonizome dataset Tahoe Therapeutics Tahoe 100M Perturbation Atlas
Set type: drug perturbation
Association: gene-drug perturbation associations by differential expression of gene following drug perturbation
Measurement: gene expression by RNA-seq

Increased expression (100):
IGFBP3 MT2A HSP90AB1 VIM GAPDH FTL RPS6 TGFBI EIF1 TMSB10 PABPC1 DCAF7 COA1 STC1 LOC112694756 ASPH KCNMA1 APLP2 TIMP3 TPI1 PDLIM5 HDLBP PHLDA1 RACK1 STXBP1
TAF15 VMP1 ENO1 AKT3 SEM1 BCAR3 HLA-A LOC102724023 NUCKS1 GPATCH2L CTSB HJURP ITGA2 DIAPH3 FTH1 S100A10 ANKRD12 SLC14A1 IGFBP5 ARL6IP1 NAV2 RPL4 CD44 RPL37A DNAJC13
RPL23 PNRC1 ENO2 PTMA KDM4C SET HNRNPA1 RPL17-C18orf32 RAD18 MED4 ERCC6L2 RPL9 EIF4B SYMPK GPBP1 EGR1 RPS19 WASF2 UBE2C SH3GL1 POTEF CNOT3 RPL12 SEC62 UBA6
SON RPL35A ATP5F1B PHKA2 RPL7 UBL5 AP2M1 L1CAM MICAL2 KMT2A POFUT2 UIMC1 YBX1 RPL18 ACBD3 TUBA1C UBXN4 RNASE1 YARS1 KTN1 TGFB1 RPL32 GLRX EEF2 RBM33

Decreased expression (100):
- FN1 (fibronectin 1)
- HSPA5 (heat shock protein family A (Hsp70) member 5)
- ZC3HAV1 (zinc finger CCCH-type containing, antiviral 1)
- COL6A3 (collagen type VI alpha 3 chain)
- NALF1 (NALCN channel auxiliary factor 1)
- SEMA5A (semaphorin 5A)
- SEMA3A (semaphorin 3A)
- EXT1 (exostosin glycosyltransferase 1)
- FNDC3B (fibronectin type III domain containing 3B)
- ANTXR2 (ANTXR cell adhesion molecule 2)
- GRB10 (growth factor receptor bound protein 10)
- LOX (lysyl oxidase)
- ZBTB20 (zinc finger and BTB domain containing 20)
- PGK1 (phosphoglycerate kinase 1)
- CANX (calnexin)
- DST (dystonin)
- HSP90B1 (heat shock protein 90 beta family member 1)
- AHNAK (AHNAK nucleoprotein)
- PDE4D (phosphodiesterase 4D)
- LMAN1 (lectin, mannose binding 1)
- PRSS23 (serine protease 23)
- PTPRK (protein tyrosine phosphatase receptor type K)
- SBF2 (SET binding factor 2)
- CXCL8 (C-X-C motif chemokine ligand 8)
- MYLK (myosin light chain kinase)
- SLC7A11 (solute carrier family 7 member 11)
- GNB1 (G protein subunit beta 1)
- PTGS2 (prostaglandin-endoperoxide synthase 2)
- HNRNPA2B1 (heterogeneous nuclear ribonucleoprotein A2/B1)
- MAP4K4 (mitogen-activated protein kinase kinase kinase kinase 4)
- KMT2C (lysine methyltransferase 2C)
- PARP14 (poly(ADP-ribose) polymerase family member 14)
- MDM2 (MDM2 proto-oncogene)
- RIGI (RNA sensor RIG-I)
- DDX17 (DEAD-box helicase 17)
- USP34 (ubiquitin specific peptidase 34)
- TRIO (trio Rho guanine nucleotide exchange factor)
- HS6ST3 (heparan sulfate 6-O-sulfotransferase 3)
- AUTS2 (activator of transcription and developmental regulator AUTS2)
- TAS2R14 (taste 2 receptor member 14)
- BMPR2 (bone morphogenetic protein receptor type 2)
- SEC31A (SEC31 homolog A, COPII component)
- MMP12 (matrix metallopeptidase 12)
- HSPA9 (heat shock protein family A (Hsp70) member 9)
- RTN4 (reticulon 4)
- NLGN1 (neuroligin 1)
- INHBA (inhibin subunit beta A)
- IQGAP1 (IQ motif containing GTPase activating protein 1)
- CNOT2 (CCR4-NOT transcription complex subunit 2)
- TMEM165 (transmembrane protein 165)
- OSMR (oncostatin M receptor)
- NAV3 (neuron navigator 3)
- P4HA2 (prolyl 4-hydroxylase subunit alpha 2)
- RAB1A (RAB1A, member RAS oncogene family)
- CALU (calumenin)
- CYP1B1 (cytochrome P450 family 1 subfamily B member 1)
- COPB1 (coat protein complex I subunit beta 1)
- RNF216 (ring finger protein 216)
- NAV1 (neuron navigator 1)
- IFIT3 (interferon induced protein with tetratricopeptide repeats 3)
- RPS6KC1 (ribosomal protein S6 kinase C1)
- TNS3 (tensin 3)
- VEGFC (vascular endothelial growth factor C)
- MYCBP2 (MYC binding protein 2)
- SMURF2 (SMAD specific E3 ubiquitin protein ligase 2)
- AGAP1 (ArfGAP with GTPase domain, ankyrin repeat and PH domain 1)
- MON2 (MON2 regulator of endosome-to-Golgi trafficking)
- P4HA1 (prolyl 4-hydroxylase subunit alpha 1)
- GFPT1 (glutamine--fructose-6-phosphate transaminase 1)
- UBE2H (ubiquitin conjugating enzyme E2 H)
- LRBA (LPS responsive beige-like anchor protein)
- NRXN3 (neurexin 3)
- AOPEP (aminopeptidase O (putative))
- OXR1 (oxidation resistance 1)
- OR51B5 (olfactory receptor family 51 subfamily B member 5)
- TNFRSF10B (TNF receptor superfamily member 10b)
- ABCA1 (ATP binding cassette subfamily A member 1)
- SMAD3 (SMAD family member 3)
- IL6ST (interleukin 6 cytokine family signal transducer)
- ZNF841 (zinc finger protein 841)
- PTPN13 (protein tyrosine phosphatase non-receptor type 13)
- RAB7A (RAB7A, member RAS oncogene family)
- HILPDA (hypoxia inducible lipid droplet associated)
- RALA (RAS like proto-oncogene A)
- AKAP12 (A-kinase anchoring protein 12)
- HIP1 (huntingtin interacting protein 1)
- NPM1 (nucleophosmin 1)
- LAMC1 (laminin subunit gamma 1)
- NAMPT (nicotinamide phosphoribosyltransferase)
- FBXL17 (F-box and leucine rich repeat protein 17)
- DDX60 (DExD/H-box helicase 60)
- NPAS2 (neuronal PAS domain protein 2)
- USP9Y (ubiquitin specific peptidase 9 Y-linked)
- SMYD3 (SET and MYND domain containing 3)
- PDIA5 (protein disulfide isomerase family A member 5)
- CLMP (CXADR like cell adhesion molecule)
- ROBO2 (roundabout guidance receptor 2)
- KCNQ5 (potassium voltage-gated channel subfamily Q member 5)
- PHF14 (PHD finger protein 14)
- CCND2 (cyclin D2)

Set: SBI-0640756_H4
SBI-0640756 perturbation in H4 cell line (Tahoe Therapeutics)
